Organism: Homo sapiens
Source: Harmonizome dataset CM4AI KOLF21J CRISPRi Gene Perturbation Atlas
Set type: gene perturbation
Association: gene-gene perturbation associations by differential expression of gene A following perturbation of gene B
Measurement: gene expression by RNA-seq

Increased expression (241):
GDPD3, GAPDHS, CCER2, DUSP9, SCN10A, OR51M1, CLEC4D, GPR85, USH1G, SLCO1C1, FIBIN, PCDHGA3, C8orf48, PRKAG3, LOC107986837, MLIP, PSTPIP1, CDH22, KLHL10, PRRT1B, ANKRD65, MEP1B, FGF21, ELF5, MUC5B,
PTH2, PAX3, TNFSF15, UPB1, WDR87, SLC26A9, SLC26A1, CD1C, PCDHB7, SLC4A9, PRSS41, NDST4, LYVE1, ASB17, PRSS36, C8orf74, PLK5, TREML1, TRPC5OS, LGALS4, LGALS9, GRP, HMX2, TNFSF9, KRTAP5-8,
ERP44, TNS3, NFAM1, SLC30A2, HERPUD2, TLX2, GRIA1, DIRAS2, CYLD, SLC39A5, OTUD6A, C1orf146, FSCN2, EMCN, CATSPERH, BET1L, GPX5, SMPX, TTR, UGT2B4, ABCA9, OR7D2, TMEM276-ZFTRAF1, OSTN, EIF2S3B,
NECTIN4, MDFIC2, RHEX, CFAP92, GARIN4, CBY2, DIPK1C, ANGPTL8, H3-5, STING1, HNF1A, HNF1B, DLK2, CBLN3, GOLGA6L2, PCDHA3, TLR4, P2RY6, P2RY8, ATP6V1B1, SBK3, GJA5, GRB7, MSX2, WNT9B,
UTS2, CCR3, PIWIL1, MYOC, BARHL1, TPTE, TLR8, LRIT3, COX4I2, CYP4B1, TCF21, CYP2A6, KLHL41, CAMK2A, TAF7L, MAB21L1, BCO1, KCNN4, LRRK2, EGR3, MPV17L, RSPH10B2, SMYD1, KRT17, ERMN,
TBPL2, ENDOU, FNDC5, KCNK9, RGS11, HCRT, TEX12, TPPP3, PLCD4, PSG3, QRFP, ADCY4, PCNP, CXorf58, GCNT3, FOXS1, PHACTR3, SLC38A8, NCOA2, NT5DC4, IL15RA, ACSBG2, MORN5, FCRLB, SIGLEC15,
SYNGR4, VAV1, SDS, DNAH10, PADI1, DCST1, NLRP3, ITPKA, SPDEF, OR14A2, CYP2W1, AOC1, CD22, GNB3, IFITM10, SERPINB5, SLC34A3, RNF224, LKAAEAR1, MRGPRX3, XCR1, R3HDML, SLITRK6, SCN3A, LAMP5,
CD34, DEFB134, AMIGO3, SPDYE10, CIB1, GNAT2, COL9A2, AXL, PCF11, RMND5A, RASEF, ST8SIA4, ACAT2, NPIPB5, POU6F2, NKIRAS1, PTGIS, ZNF146, RSPRY1, CRLS1, HESX1, NDUFAF5, PLPPR1, BMP8A, KCNA3,
SPRYD4, HAX1, KIF3A, XRCC4, OPN3, ADAM9, CHCHD3, SLC71A2, TGDS, AHNAK, ISCU, PLXNB2, PWWP3B, ORMDL3, FGD5, RBMXL1, NIFK, CCDC8, PSMB1, AIF1L, CDH7, SYAP1, ARFGAP2, ARLN, NUCLEOLIN,
UBAP1, MEA1, WDR45B, RIOX1, RPS10, SMIM15, ANP32E, ADORA2B, HEMK1, ZNF35, PIK3R5, CADPS2, FTSJ3, CHTOP, NCOA4, MFF

Decreased expression (124):
PSKH2, ACSM3, CNTNAP4, KYNU, CLIC5, CBFA2T3, RSPH6A, FRMPD1, PRRT4, NDUFB9, ZNF763, RASGRF1, TENM2, NRGN, SGMS2, EXOC3L2, AHSG, TRAF3IP3, TEX36, MYO16, KLHL35, CHRD, IL11RA, GFRA3, PON1,
FOXA2, SH2D7, OR8D4, CYP3A7, DCUN1D2, TNC, OPRL1, REN, SPDYE6, ABCG5, F2, AVP, TACR2, CECR2, FOXN3, UBXN10, GBP4, TPSB2, H2AC8, ODAD1, FAM193A, RBM20, TEKT2, CNNM2, LRRC36,
GOLGA8B, HDLBP, KLK7, CYP2C19, C4orf50, MYH2, PHF21B, HEATR6, EPG5, MPZL2, TMT1B, NOP53, MYO15A, LRP4, KCTD6, TIAM2, CHST3, NRXN3, NRXN1, VPS8, C12orf75, SMPDL3A, PCDHA6, CCDC117, ZNF28,
ARFRP1, ABHD14A, ZNF667, RAPGEF6, TRPV2, SCARF1, FUT1, ARSL, ZBTB3, DDX54, UPP1, ATF3, SMCHD1, STK33, TMEM181, MICAL3, NPB, USP50, STAT5A, ERICH1, TMEM41A, ZNF26, NUP210L, RASAL1, NAA15,
TRMT2B, H1-3, RPS19BP1, MYBL2, GRIA3, MAVS, TSR3, RAB11A, EPHB1, MARCHF6, CUX1, GID4, SIAE, CDK5RAP1, NEMP2, MYO6, ZNF552, ZHX2, MBTD1, RRP1, SLC35E2B, SMOC2, SCARA3, FXYD7

Gene list: CUL4A
cullin 4A. CUL4A is the ubiquitin ligase component of a multimeric complex involved in the degradation of DNA damage-response proteins (Liu et al., 2009 [PubMed 19481525]).[supplied by OMIM, Oct 2009] (NCBI Entrez Gene Database, 8451)
